Organism: Homo sapiens
Source: Enrichr library LINCS L1000 Chem Pert
Set type: genes differentially expressed after treatment with a drug or compound
Resource: https://clue.io/

Up-regulated or higher (85):
- AAMDC (adipogenesis associated Mth938 domain containing)
- ACOX2 (acyl-CoA oxidase 2)
- ACOX3 (acyl-CoA oxidase 3, pristanoyl)
- ACTG1 (actin gamma 1)
- ADH5 (alcohol dehydrogenase 5 (class III), chi polypeptide)
- AKR1B1 (aldo-keto reductase family 1 member B)
- ALDH3A2 (aldehyde dehydrogenase 3 family member A2)
- ANP32A (acidic nuclear phosphoprotein 32 family member A)
- AP2S1 (adaptor related protein complex 2 subunit sigma 1)
- APMAP (adipocyte plasma membrane associated protein)
- APOE (apolipoprotein E)
- ARL4A (ARF like GTPase 4A)
- ASMTL (acetylserotonin O-methyltransferase like)
- ASRGL1 (asparaginase and isoaspartyl peptidase 1)
- ATG9A (autophagy related 9A)
- ATP11B (ATPase phospholipid transporting 11B (putative))
- ATP2B1 (ATPase plasma membrane Ca2+ transporting 1)
- ATP5F1D (ATP synthase F1 subunit delta)
- ATRAID (all-trans retinoic acid induced differentiation factor)
- AVEN (apoptosis and caspase activation inhibitor)
- C2CD5 (C2 calcium dependent domain containing 5)
- CACNG4 (calcium voltage-gated channel auxiliary subunit gamma 4)
- CACNG5 (calcium voltage-gated channel auxiliary subunit gamma 5)
- CAPG (capping actin protein, gelsolin like)
- CAPN10 (calpain 10)
- CBLB (Cbl proto-oncogene B)
- CCDC106 (coiled-coil domain containing 106)
- CCL25 (C-C motif chemokine ligand 25)
- CCR9 (C-C motif chemokine receptor 9)
- CDC42EP1 (CDC42 effector protein 1)
- CEP76 (centrosomal protein 76)
- CFH (complement factor H)
- CHST10 (carbohydrate sulfotransferase 10)
- CNPPD1 (cyclin Pas1/PHO80 domain containing 1)
- CPD (carboxypeptidase D)
- CREB1 (cAMP responsive element binding protein 1)
- CREB3L1 (cAMP responsive element binding protein 3 like 1)
- CYP1A2 (cytochrome P450 family 1 subfamily A member 2)
- CYP2J2 (cytochrome P450 family 2 subfamily J member 2)
- DICER1 (dicer 1, ribonuclease III)
- DPT (dermatopontin)
- EDEM3 (ER degradation enhancing alpha-mannosidase like protein 3)
- EIF1B (eukaryotic translation initiation factor 1B)
- EIF3B (eukaryotic translation initiation factor 3 subunit B)
- ENDOU (endonuclease, poly(U) specific)
- FAIM (Fas apoptotic inhibitory molecule)
- FAM13B (family with sequence similarity 13 member B)
- FBXL12 (F-box and leucine rich repeat protein 12)
- FOXF1 (forkhead box F1)
- FOXRED2 (FAD dependent oxidoreductase domain containing 2)
- HCG4B (HLA complex group 4B)
- HDGFL3 (HDGF like 3)
- HNRNPAB (heterogeneous nuclear ribonucleoprotein A/B)
- HRC (histidine rich calcium binding protein)
- HSPA13 (heat shock protein family A (Hsp70) member 13)
- HTR3A (5-hydroxytryptamine receptor 3A)
- HUNK (hormonally up-regulated Neu-associated kinase)
- ISG20 (interferon stimulated exonuclease gene 20)
- KCNK7 (potassium two pore domain channel subfamily K member 7)
- KDM6A (lysine demethylase 6A)
- LIG3 (DNA ligase 3)
- MAB21L1 (mab-21 like 1)
- MAPKBP1 (mitogen-activated protein kinase binding protein 1)
- MEAK7 (MTOR associated protein MEAK7)
- NAP1L1 (nucleosome assembly protein 1 like 1)
- NFYA (nuclear transcription factor Y subunit alpha)
- NPAT (nuclear protein, coactivator of histone transcription)
- NPR1 (natriuretic peptide receptor 1)
- NSUN5 (NOP2/Sun RNA methyltransferase 5)
- PAX4 (paired box 4)
- PGAM1 (phosphoglycerate mutase 1)
- PICALM (phosphatidylinositol binding clathrin assembly protein)
- PKP3 (plakophilin 3)
- PLCE1 (phospholipase C epsilon 1)
- PPP6R1 (protein phosphatase 6 regulatory subunit 1)
- PTK2B (protein tyrosine kinase 2 beta)
- RPAIN (RPA interacting protein)
- SH3BP5 (SH3 domain binding protein 5)
- SYK (spleen associated tyrosine kinase)
- TCF3 (transcription factor 3)
- TRIM13 (tripartite motif containing 13)
- UBE2C (ubiquitin conjugating enzyme E2 C)
- UBQLN2 (ubiquilin 2)
- WSB1 (WD repeat and SOCS box containing 1)
- ZZEF1 (zinc finger ZZ-type and EF-hand domain containing 1)

Down-regulated or lower (166):
GUCY1A2, FAM149A, CCT7, CNOT8, FBXW7, CDC14A, ASAH1, TRAPPC6A, C2CD2, SPAG7, ANKRD13C-DT, MYL9, HROB, CNOT4, OXCT1, GRK3, ATP8B4, GABBR1, ANKRD36BP2, GPX7, CDC123, CALU, SKIC2, CES3, ASB1,
COL4A3, CD7, ESRRA, CASP2, ATP2B3, DCAF16, GPD2, DAXX, CCT3, HFE, GABRG2, WASF3, ASGR1, FOXG1, PRB1, GORASP2, F9, SMC4, ADGRG3, BTN3A1, FYN, WIPF2, TMEM267, FOXO1, CHD7,
EML3, NMRK1, TOR1A, GFI1B, CRYBB1, CHL1, LINC01565, C14orf93, POLD4, BMAL1, B9D1, ADGRL4, GFPT1, CMPK1, GPR161, PPP1CA, CD86, CCL22, LRRC15, ACTR5, ARAP2, ADAM5, ALDH2, RPN1, IKBKE,
ADI1, AGXT, IGF2R, NENF, CSTF1, IARS2, GABPB1, BECN1, COASY, FBRS, AASDHPPT, DEGS1, CIB2, ZDHHC6, FXYD3, ADCY1, RALB, GABPB1-IT1, CCL18, TARBP1, STAT5B, APAF1, CAPN2, CHD3, CDH18,
GNPAT, GPLD1, ASB8, ZC2HC1C, ALPK3, ARL1, ARMC8, TMEM97, ADAMTS7, ACTB, PLEKHJ1, DBP, BCAR3, GNG11, PHGDH, CD84, PCM1, EVA1B, LSM6, BABAM2, FGFR2, ALOX5, PRKACA, COA1, ALDOC,
CMA1, CASK, CNIH1, CDC16, CEP112, CXCL2, ALAD, SLC35F6, ARRB2, CD4, TUBB6, ELAVL1, B4GALT7, BZW1, ARPC5, DENR, ASTN1, KIFBP, KIF14, EED, DIMT1, CENPC, DUSP4, ACKR1, GPATCH3,
TMEM268, FUBP1, FLAD1, AOAH, EGFL6, APPBP2, SATB1, CD3G, CNOT3, LSR, CAPRIN1, COL4A6, ABCD1, TMCO1, HARS2, ERAP1

Set: CPC006 MCF7 24H-cot-10b-44.4
